# BA-16-AB67_0.01uM

Organism: Homo sapiens
Source: Harmonizome dataset NIBR DRUG-seq U2OS MoA Box Gene Expression Profiles
Set type: drug perturbation
Association: gene-drug perturbation associations by differential expression of gene following drug perturbation
Measurement: gene expression by RNA-seq

Dose=0.01uM, Repaglinide, Insulin Secretagogues targeting ABCC8 (Novartis, 65981)

Increased expression (2):
- VIM (vimentin)
- MYL6 (myosin light chain 6)

Link: https://pubchem.ncbi.nlm.nih.gov/compound/65981
